Set: CPC013 A375 6H-s1040-10.0
Species: Homo sapiens
Database: Enrichr library LINCS L1000 Chem Pert
Set type: genes differentially expressed after treatment with a drug or compound
Resource: https://clue.io/

Up-regulated or higher (102):
- AAK1 (AP2 associated kinase 1)
- ABHD5 (abhydrolase domain containing 5, lysophosphatidic acid acyltransferase)
- ABR (ABR activator of RhoGEF and GTPase)
- ACSF2 (acyl-CoA synthetase family member 2)
- ADCYAP1 (adenylate cyclase activating polypeptide 1)
- AGO2 (argonaute RISC catalytic component 2)
- AKR1C3 (aldo-keto reductase family 1 member C3)
- ANP32A (acidic nuclear phosphoprotein 32 family member A)
- AP1S1 (adaptor related protein complex 1 subunit sigma 1)
- AP3S2 (adaptor related protein complex 3 subunit sigma 2)
- APMAP (adipocyte plasma membrane associated protein)
- ARHGAP35 (Rho GTPase activating protein 35)
- ARHGEF18 (Rho/Rac guanine nucleotide exchange factor 18)
- ASRGL1 (asparaginase and isoaspartyl peptidase 1)
- B4GALT4 (beta-1,4-galactosyltransferase 4)
- BNIP3 (BCL2 interacting protein 3)
- C1QA (complement C1q A chain)
- C1QB (complement C1q B chain)
- C2CD5 (C2 calcium dependent domain containing 5)
- C6orf62 (chromosome 6 open reading frame 62)
- CBLL1 (Cbl proto-oncogene like 1)
- CCDC144A (coiled-coil domain containing 144A)
- CCDC86 (coiled-coil domain containing 86)
- CCL25 (C-C motif chemokine ligand 25)
- CD244 (CD244 molecule)
- CD80 (CD80 molecule)
- CDC14B (cell division cycle 14B)
- CEP68 (centrosomal protein 68)
- CFAP68 (cilia and flagella associated protein 68)
- CFH (complement factor H)
- CGREF1 (cell growth regulator with EF-hand domain 1)
- CLU (clusterin)
- CNTNAP1 (contactin associated protein 1)
- COL1A1 (collagen type I alpha 1 chain)
- COPS7B (COP9 signalosome subunit 7B)
- COPS8 (COP9 signalosome subunit 8)
- CORO1A (coronin 1A)
- CPED1 (cadherin like and PC-esterase domain containing 1)
- CPNE6 (copine 6)
- CREBL2 (cAMP responsive element binding protein like 2)
- CTF1 (cardiotrophin 1)
- CYP2D6 (cytochrome P450 family 2 subfamily D member 6 (gene/pseudogene))
- CYP3A43 (cytochrome P450 family 3 subfamily A member 43)
- DENR (density regulated re-initiation and release factor)
- DHRS12 (dehydrogenase/reductase 12)
- DNAH3 (dynein axonemal heavy chain 3)
- DNTTIP2 (deoxynucleotidyltransferase terminal interacting protein 2)
- DPM2 (dolichyl-phosphate mannosyltransferase subunit 2, regulatory)
- DR1 (down-regulator of transcription 1)
- DST (dystonin)
- EIF4B (eukaryotic translation initiation factor 4B)
- ELAC2 (elaC ribonuclease Z 2)
- ELK1 (ETS transcription factor ELK1)
- ENPP1 (ectonucleotide pyrophosphatase/phosphodiesterase 1)
- ENSA (endosulfine alpha)
- EPS8L1 (EPS8 signaling adaptor L1)
- FBN1 (fibrillin 1)
- FBXL12 (F-box and leucine rich repeat protein 12)
- FBXO9 (F-box protein 9)
- FOXC2 (forkhead box C2)
- FUT1 (fucosyltransferase 1 (H blood group))
- GAPDH (glyceraldehyde-3-phosphate dehydrogenase)
- GAR1 (GAR1 ribonucleoprotein)
- GINS3 (GINS complex subunit 3)
- GRID2 (glutamate ionotropic receptor delta type subunit 2)
- HOMER2 (homer scaffold protein 2)
- HSD17B11 (hydroxysteroid 17-beta dehydrogenase 11)
- IL27RA (interleukin 27 receptor subunit alpha)
- ITSN1 (intersectin 1)
- JUN (Jun proto-oncogene, AP-1 transcription factor subunit)
- KIF5C (kinesin family member 5C)
- KLHL26 (kelch like family member 26)
- LAMA1 (laminin subunit alpha 1)
- LEPR (leptin receptor)
- MAIP1 (matrix AAA peptidase interacting protein 1)
- MIA2 (MIA SH3 domain ER export factor 2)
- MPIG6B (megakaryocyte and platelet inhibitory receptor G6b)
- NOLC1 (nucleolar and coiled-body phosphoprotein 1)
- NPAS1 (neuronal PAS domain protein 1)
- NR0B2 (nuclear receptor subfamily 0 group B member 2)
- OTUB1 (OTU deubiquitinase, ubiquitin aldehyde binding 1)
- PLS1 (plastin 1)
- POLE2 (DNA polymerase epsilon 2, accessory subunit)
- PRDX3 (peroxiredoxin 3)
- PWP1 (PWP1 homolog, endonuclein)
- RETREG2 (reticulophagy regulator family member 2)
- STUM (stum, mechanosensory transduction mediator homolog)
- TAOK2 (TAO kinase 2)
- TGOLN2 (trans-golgi network protein 2)
- TMEM230 (transmembrane protein 230)
- TRIM13 (tripartite motif containing 13)
- TRPM3 (transient receptor potential cation channel subfamily M member 3)
- UBE2C (ubiquitin conjugating enzyme E2 C)
- VWA7 (von Willebrand factor A domain containing 7)
- YJU2 (YJU2 splicing factor homolog)
- ZNF783 (zinc finger protein 783)
- ZNF79 (zinc finger protein 79)
- ZNF821 (zinc finger protein 821)
- ZNF862 (zinc finger protein 862)
- ZNHIT2 (zinc finger HIT-type containing 2)
- ZNHIT3 (zinc finger HIT-type containing 3)
- ZNHIT6 (zinc finger HIT-type containing 6)

Down-regulated or lower (52):
- ACSBG1 (acyl-CoA synthetase bubblegum family member 1)
- ACVR1 (activin A receptor type 1)
- ADCY9 (adenylate cyclase 9)
- ALDH3A2 (aldehyde dehydrogenase 3 family member A2)
- AMACR (alpha-methylacyl-CoA racemase)
- AP1M2 (adaptor related protein complex 1 subunit mu 2)
- APBB2 (amyloid beta precursor protein binding family B member 2)
- ARL3 (ARF like GTPase 3)
- ARMH3 (armadillo like helical domain containing 3)
- ATP6V1D (ATPase H+ transporting V1 subunit D)
- B3GALT1 (beta-1,3-galactosyltransferase 1)
- BAG4 (BAG cochaperone 4)
- BGN (biglycan)
- BHLHE40 (basic helix-loop-helix family member e40)
- BPHL (biphenyl hydrolase like)
- CACNA1G (calcium voltage-gated channel subunit alpha1 G)
- CAPZA2 (capping actin protein of muscle Z-line subunit alpha 2)
- CROCCP2 (CROCC pseudogene 2)
- DCAF8 (DDB1 and CUL4 associated factor 8)
- DMAC2L (distal membrane arm assembly component 2 like)
- DNPH1 (2'-deoxynucleoside 5'-phosphate N-hydrolase 1)
- DTNA (dystrobrevin alpha)
- EDNRB (endothelin receptor type B)
- FHL2 (four and a half LIM domains 2)
- GABRR2 (gamma-aminobutyric acid type A receptor subunit rho2)
- GAPDH (glyceraldehyde-3-phosphate dehydrogenase)
- GM2A (ganglioside GM2 activator)
- HAVCR1 (hepatitis A virus cellular receptor 1)
- HLA-DMA (major histocompatibility complex, class II, DM alpha)
- HOXB8 (homeobox B8)
- IFNA14 (interferon alpha 14)
- ITGB4 (integrin subunit beta 4)
- JMJD6 (jumonji domain containing 6, arginine demethylase and lysine hydroxylase)
- KNOP1 (lysine rich nucleolar protein 1)
- LINC01565 (long independently transcribed non-coding RNA 1565)
- LPGAT1 (lysophosphatidylglycerol acyltransferase 1)
- MPP3 (MAGUK p55 scaffold protein 3)
- NPRL2 (NPR2 like, GATOR1 complex subunit)
- NTRK2 (neurotrophic receptor tyrosine kinase 2)
- PCM1 (pericentriolar material 1)
- PKLR (pyruvate kinase L/R)
- PLXNA1 (plexin A1)
- RFX1 (regulatory factor X1)
- RPL18 (ribosomal protein L18)
- RUVBL1 (RuvB like AAA ATPase 1)
- SH3BP5 (SH3 domain binding protein 5)
- SLC25A16 (solute carrier family 25 member 16)
- SSTR3 (somatostatin receptor 3)
- TBC1D9 (TBC1 domain family member 9)
- TBX10 (T-box transcription factor 10)
- TMEM258 (transmembrane protein 258)
- TNFRSF4 (TNF receptor superfamily member 4)
